Organism: Homo sapiens
Source: Enrichr library LINCS L1000 Chem Pert
Set type: genes differentially expressed after treatment with a drug or compound
Resource: https://clue.io/

Up-regulated or higher (99):
ABCF2 ADAMTS7 AFF1 AKR1B1 AMDHD2 APOE ARL4A ATP1B1 AURKA BCL7C BTF3P11 BZW1 C11orf71 C1orf116 CACNA1I CACNG4 CACNG5 CAT CCDC177 CCND2 CEP104 CERS4 CHAC1 CHD8 CHMP4A
CNOT4 COIL DAP DDB2 DDX31 DISC1 DTNA DYNLT3 DYSF EDEM3 EI24 ELF5 ELOVL6 ERO1A EXOSC4 FAM174C FAM193B FBLN1 FOXC2 GDF10 GMDS GMFB H2BC4 HAVCR1 HNRNPAB
HNRNPR IL16 INKA2 INTS9 ITGA2B ITGB3 ITGB3BP JPT2 KIAA0319 LDAH LMX1B MARS1 MLEC MPP3 NABP1 NCAPD2 NCR1 NPAT NPM1 NR0B2 NR1H2 ODR4 OR7A5 P4HA2 PGGT1B
PIERCE1 PNP POLR2I PPP1R14B PRPF18 PTGES3 PTK2B RAD50 RASL12 SZRD1 TAF1A TAF4 TAFAZZIN TBC1D1 TCERG1 TGFB2 UBE2C UBQLN2 UGCG UTP14A WASHC3 WWC2 YME1L1 ZNF10

Down-regulated or lower (77):
DLK2, AKTIP, PSME2, ZNF821, FXR1, ASGR2, DCK, CALM3, DUSP3, RUVBL1, DLD, AKR1C1, AMD1, COMMD4, PIP4K2B, CEMP1, DNAJC1, DAXX, CPNE6, GREM1, CSPG4, ARTN, WASF3, ARHGAP33, PPIG,
ADCY2, SNHG20, AKAP9, ABHD5, GAPDH, ALDH3B1, GRK3, CASKIN2, CREBZF, LSR, CSGALNACT2, SHB, ZC2HC1C, CLIC4, BLCAP, CDH8, PEBP1, EBP, MYL9, RRN3, BTF3, KIFBP, ABCC3, ATP8B4, HBB,
CLEC7A, BRCA2, CYP1A1, NENF, CD164, CALM1, DNASE2, DKK3, DHX9, ST6GALNAC2, EP300, DENR, AKAP6, COCH, EGFR, ACTB, CES3, COL4A6, CD81, MAN2B1, ASAP3, HSPB1, COL5A1, ANKRD12, SACK1E,
ARHGEF7, NPRL3

Set: CPC006 A375 24H-yk 4-279-10.0
